sulfachlorpyridazine-3769
Homo sapiens, Enrichr library Old CMAP

Set type: genes differentially expressed after treatment with a drug or compound
Resource: http://www.broadinstitute.org/cmap/

Up-regulated or higher (100):
- ALDH1L1 (aldehyde dehydrogenase 1 family member L1)
- ANGPTL2 (angiopoietin like 2)
- ATN1 (atrophin 1)
- ATP1A3 (ATPase Na+/K+ transporting subunit alpha 3)
- BCAP29 (B cell receptor associated protein 29)
- C1RL (complement C1r subcomponent like)
- CACNG4 (calcium voltage-gated channel auxiliary subunit gamma 4)
- CASP10 (caspase 10)
- CATR1 (CATR tumorigenicity conversion 1)
- CCR7 (C-C motif chemokine receptor 7)
- CD207 (CD207 molecule)
- CD40 (CD40 molecule)
- CD7 (CD7 molecule)
- CD72 (CD72 molecule)
- CELA2A (chymotrypsin like elastase 2A)
- CHRNA9 (cholinergic receptor nicotinic alpha 9 subunit)
- COL4A6 (collagen type IV alpha 6 chain)
- CR1 (complement C3b/C4b receptor 1 (Knops blood group))
- CRTC1 (CREB regulated transcription coactivator 1)
- CYP24A1 (cytochrome P450 family 24 subfamily A member 1)
- DDX3X (DEAD-box helicase 3 X-linked)
- DNMT3A (DNA methyltransferase 3 alpha)
- EGFL7 (EGF like domain multiple 7)
- EPYC (epiphycan)
- EXD3 (exonuclease 3'-5' domain containing 3)
- FBXW10B (F-box and WD repeat domain containing 10B)
- FGF18 (fibroblast growth factor 18)
- GAS2L1 (growth arrest specific 2 like 1)
- GJA8 (gap junction protein alpha 8)
- GK2 (glycerol kinase 2)
- GLB1L2 (galactosidase beta 1 like 2)
- GPATCH4 (G-patch domain containing 4 (gene/pseudogene))
- GPRC5D (G protein-coupled receptor class C group 5 member D)
- GRIK5 (glutamate ionotropic receptor kainate type subunit 5)
- HFE (homeostatic iron regulator)
- HLA-DQB2 (major histocompatibility complex, class II, DQ beta 2)
- HNF4A (hepatocyte nuclear factor 4 alpha)
- HOXB5 (homeobox B5)
- IL36RN (interleukin 36 receptor antagonist)
- KIAA0319L (KIAA0319 like)
- KLHL25 (kelch like family member 25)
- KMT2D (lysine methyltransferase 2D)
- LAG3 (lymphocyte activating 3)
- LIM2 (lens intrinsic membrane protein 2)
- LMTK1 (lemur tail kinase 1)
- LOC100131613
- LOC100288178
- LOC100291367
- LOC284244
- LOC399904
- MGP (matrix Gla protein)
- MMP13 (matrix metallopeptidase 13)
- MPPE1 (metallophosphoesterase 1)
- MXD4 (MAX dimerization protein 4)
- MYBPC3 (myosin binding protein C3)
- NECAB2 (N-terminal EF-hand calcium binding protein 2)
- NECTIN1 (nectin cell adhesion molecule 1)
- OCA2 (OCA2 melanosomal transmembrane protein)
- PAQR6 (progestin and adipoQ receptor family member 6)
- PARVA (parvin alpha)
- PDE8B (phosphodiesterase 8B)
- PRB4 (proline rich protein BstNI subfamily 4)
- PSG1 (pregnancy specific beta-1-glycoprotein 1)
- QTGAL (queuosine-tRNA galactosyltransferase)
- RARA (retinoic acid receptor alpha)
- RASGRP2 (RAS guanyl releasing protein 2)
- RHAG (Rh associated glycoprotein)
- RIMBP2 (RIMS binding protein 2)
- RPL7 (ribosomal protein L7)
- RPS4Y1 (ribosomal protein S4 Y-linked 1)
- RRH (retinal pigment epithelium-derived rhodopsin homolog)
- RUBCNL (rubicon like autophagy enhancer)
- RUNX2 (RUNX family transcription factor 2)
- SAPCD1 (suppressor APC domain containing 1)
- SCN1B (sodium voltage-gated channel beta subunit 1)
- SEMA5A (semaphorin 5A)
- SERHL2 (serine hydrolase like 2)
- SEZ6L (seizure related 6 homolog like)
- SHOX2 (SHOX homeobox 2)
- SLAMF7 (SLAM family member 7)
- SLC16A5 (solute carrier family 16 member 5)
- SLC26A4 (solute carrier family 26 member 4)
- SLC6A20 (solute carrier family 6 member 20)
- SLCO2A1 (solute carrier organic anion transporter family member 2A1)
- SOS2 (SOS Ras/Rho guanine nucleotide exchange factor 2)
- SUSD5 (sushi domain containing 5)
- TAGLN3 (transgelin 3)
- TAS2R1 (taste 2 receptor member 1)
- TBC1D22B (TBC1 domain family member 22B)
- TBX1 (T-box transcription factor 1)
- TCF3 (transcription factor 3)
- TDRD12 (tudor domain containing 12)
- TEF (TEF transcription factor, PAR bZIP family member)
- TLE4 (TLE family member 4, transcriptional corepressor)
- TNS4 (tensin 4)
- UGT2B15 (UDP glucuronosyltransferase family 2 member B15)
- UPF3A (UPF3A regulator of nonsense mediated mRNA decay)
- VCX2 (variable charge X-linked 2)
- ZFP64 (ZFP64 zinc finger protein)
- ZNF287 (zinc finger protein 287)

Down-regulated or lower (100):
ACSS3, ADGRB2, AGO4, ARHGEF1, ASPSCR1, ATAD5, ATG2A, BAX, BTBD8, C14orf93, C1orf54, C5, C8orf44, CA9, CCDC186, CCDC71, CCNO, CDK6, CES3, CGREF1, CLCN5, CPZ, CRMP1, DCAF13, DCAF4,
DGKE, DNAJA4, DPF3, ENTPD5, FAM120C, FAM131A, FBXW7, FLVCR2, FMOD, FOXD1, GALT, GLS2, H2BC14, HAAO, HDAC7, HIRA, HMOX1, HOXC11, HSPA2, IL12A, IQSEC2, IRAK4, KCNJ2, KCNMB3, KDM8,
KIFC1, KRT37, LOC100286972, LOC202181, LRRC37A4P, LRRK1, LSM14B, MAFG, MAP3K7CL, MBTD1, MOCS3, NFIX, NPFFR1, NUP62CL, NUS1P3, OVOL1, PALMD, PAQR5, PGP, PRB3, PRICKLE3, PRPH, PXMP4, RAC3, RHOBTB2,
RNF122, RNF146, S100A3, SAP30L-AS1, SIRAL2, SLC4A3, SRD5A3, STK16, SUSD4, TAF5L, TEP1, TFCP2L1, TMEM40, TRAF6, TRIM25, TRPV6, TSC22D4, TSPAN2, TSPAN32, TSPAN8, VLDLR, VPS50, ZNF214, ZNF480, ZNF639
